GSE248858 6 V 2 TCPOBOP MOUSE
Mus musculus, Enrichr library RummaGEO DrugPerturbations 2025

Study: GSE248858
Set type: genes differentially expressed after treatment with a drug or compound
Resource: https://rummageo.com/

Up-regulated or higher (344):
2900026A02Rik, A1cf, Aak1, Abcc4, Abcg1, Abi3, Acbd7, Ace, Ache, Actg1, Adam15, Adam7, Adamts1, Adamtsl1, Add2, Adss1, Afg2b, Agl, Ahr, Alpk1, Alpl, Amot, Angpt2, Anxa2, Anxa5,
Apaf1, Apln, Por, Arhgap11a, Arhgef7, Arl8a, Arpp19, Asb3, Atf7ip, Atg2a, Atp8b2, Bahd1, Baiap2l2, Bmp8b, Bpifa1, Btg2, C3ar1, Cacna1f, Cacna1i, Calcr, Caskin2, Ccdc120, Ccnb1, Ccnd1, Ccr2,
Cd14, Cd34, Cd53, Cd83, Cdc20, Cdh5, Cdk18, Cdk4, Cdkn2b, Cdx4, Ceacam16, Cenpf, Cep170, Cerk, Cfap47, Chst14, Chst2, Ckap2, Ckap2l, Clasp1, Clcf1, Clec14a, Clec1a, Clec1b, Clip2,
Col16a1, Col1a1, Col3a1, Cox19, Cpeb3, Cpxm1, Csf3r, Csnk1e, Ctsg, Cul7, Cx3cr1, Cxcl16, Cxcr5, Cyfip2, Dab2ip, Dact2, Dclre1c, Ddit4l, Ddx4, Diaph1, Dll4, Dnai2, Dnajc27, Dnmbp, Dock8,
Dtx3l, Dyrk1b, Dysf, E2f2, Ect2, Efcab3, Efnb2, Enc1, Endod1, Ern1, Ets2, Exoc2, Exosc8, Fam110c, Fam171a1, Fbn1, Fbxl14, Fbxw9, Fez2, Flna, Flnb, Fmnl2, Fndc5, Frmd4a, Fscn1,
Fxyd5, Fyb2, Fzd10, Fzd8, Gadd45a, Gadd45b, Galnt15, Gas2l3, Gca, Gdf15, Glipr1, Gngt2, Gp9, Gpnmb, Gpx3, Grin2d, Hao2, Hps1, Hsd17b14, Hunk, Ikbke, Il6st, Inf2, Iqgap1, Itgbl1,
Itpripl2, Jazf1, Jun, Kcnj2, Kcnj3, Kdm5c, Kif20b, Klf6, Klhl1, Kntc1, Ky, Lacc1, Lama5, Lamc1, Lamp5, Lcn2, Lgals3, Lgals3bp, Lonp1, Lratd1, Lrr1, Lrrc24, Ltbp4, Ly6e, Map3k14,
Map4k4, Map9, Marchf1, Mcam, Mcm2, Meig1, Meis1, Mfge8, Mki67, Mlkl, Atr, Mmp12, Mmp24, Mmp27, Mnt, Mpl, Msn, Msr1, Mtcl2, Mtmr11, Mxd3, Mybl1, Myo9a, Myo9b, Nagk,
Nalf2, Ncapg, Ncdn, Nckap1, Nebl, Nedd9, Niban1, Niban2, Nkiras2, Npc1l1, Npdc1, Nrg1, Nuf2, Nup205, Nup214, Nxpe4, Olah, Or51f1, Osbpl3, P2rx4, Pak3, Pcolce, Pdgfa, Pdgfb, Pdxdc1,
Pdzd2, Pea15a, Pgap6, Ggt1, Pik3cb, Pkm, Pkp1, Pla2g6, Plagl1, Plaur, Plekhh1, Plk2, Plxnd1, Podn, Ppp1r42, Ppp1r9b, Prdm14, Prelid2, Prg4, Prkar2b, Prss16, Prss23, Prss8, Prune1, Ptch2,
Tep1, Ptges, Ptgs2, Ptpn14, Rab44, Racgap1, Rad23a, Rapsn, Rasgrp1, Rasl10b, Reep1, Relb, Rgl1, Rhbdd2, Rnase6, Robo4, Sacs, Samd4, Samd9l, Cd36, Sema6d, Septin8, Sfi1, Sh3bgrl3, Shisa5,
Shpk, Sidt1, Sirpa, Slc23a2, Slc43a2, Slc52a2, Slc6a4, Slc6a8, Smarca2, Smco4, Smpd3, Snn, Sorcs3, Sox4, Specc1l, Spire2, Sptan1, Sptbn1, Src, Srcap, Sstr1, Stam, Susd6, Synj2, Synpo,
Syt14, Tagln2, Tbc1d21, Tc2n, Polk, Tex36, Tgfbr2, Thbs1, Tie1, Tigit, Tle3, Tlr1, Tlr2, Tmeff2, Tmem131, Tmem184b, Tmem271rt, Tmem43, Tmem86a, Tmprss7, Tmsb4x, Tnfaip1, Tnfaip3, Tnfrsf8, Tnfsf10,
Top2a, Tpm1, Tpx2, Trim47, Ttc39a, Ttyh3, Tubb1, Uaca, Ubald1, Ucp2, Upf1, Vash1, Vcam1, Vcl, Vxn, WASHC2C, Wdfy4, Wdr73, Zfyve26

Down-regulated or lower (207):
Znrf3, Chd4, Gtf2ird2, Psma3, Hal, Dexi, Aifm3, Emg1, Usp33, Cpox, Ccnyl1, Myo1b, Utp14a, Ovgp1, Ddi2, Gtpbp4, Tmem19, Axin2, Clvs1, B3galnt2, Mcc, S1pr1, Nck2, OR1I1, Cdh13,
Psma4, Cbx8, Zfp451, Pou2f3, Ilkap, Nasp, Luc7l3, Tmcc1, Klhl31, Ldlrad4, Pald1, Vps37a, Atpaf2, Taf13, Fgf9, Nkain3, Hbs1l, Il1r1, Nuggc, Onecut2, Neb, Fam114a2, Ubqln4, Mpp4, Eml4,
Gabra2, Tent5c, Notum, Tppp2, Csad, Psmb11, Cirsr, Commd8, Atad2b, Phb1, Rnase4, Chchd7, Dhrs1, Pgr, Rap2a, Slc18a2, Sdr9c7, Slc39a2, Rmdn2, SIAH1, Optn, Macrod1, Zbtb18, Actn2, Shld2,
Mief2, Avil, Ogfrl1, Rhot1, Slc17a3, Pdilt, Perp, Tspan33, Xiap, Cspg5, Insyn2a, Ankrd10, Asic5, Pdss2, Zc3h11a, Prpf4, Nr1i3, Gen1, Amigo1, Chuk, Dus4l, Lhpp, Htra4, Hgd, Iho1,
Arrdc2, Wnk4, Tfpi2, Tedc2, Ppp3ca, Hectd2, Stard7, Glul, Hip1r, Oat, Slc1a2, Pipox, Grik3, G0s2, Palld, ZNF23, Elp4, Mmp21, Acsm4, Gck, Qtrt2, Fgf8, Dab1, Mrpl18, Pithd1,
Pde5a, Mrps25, Foxn3, Esx1, Pcnp, Ube2e2, Gpr62, Leap2, Pid1, Cela1, Avpr1a, Prkd3, Pax8, Slc26a4, Gcc1, Casd1, Ppm1k, Cald1, Adora3, Lman2l, Helz, Hhip, C1ql4, Rpa3, C8g,
Gdf9, Erp27, Ncbp2, Usp3, Hars2, Enho, Olfm1, Exosc2, Slco2a1, Fermt2, Gstk1, Pllp, Ap1s3, Adcyap1, Ccdc107, Sall2, Gpr135, Cars1, Impa1, Rab40b, Slc12a7, Klhl7, Pld5, Kbtbd3, Bend7,
Wdr5, Susd4, Mtfp1, Pax6, Hsf2, Adgrv1, Tmem101, Sox12, Ang, Foxp1, Col4a3, Sgsm1, Mief1, Cxxc5, Steap3, Alg11, Lrrc7, Slc49a4, Nfyb, Prodh2, Msh3, Mmaa, Nim1k, Tsc22d1, Mylk4,
Dennd11, Dnajb7, Nrf1, Megf11, Brd3, Ppp1r3c, Slc35e3
